# CPC006 PL21 6H-imd 0354-10.0

Organism: Homo sapiens
Source: Enrichr library LINCS L1000 Chem Pert
Set type: genes differentially expressed after treatment with a drug or compound
Resource: https://clue.io/

Up-regulated or higher (112):
AAK1 AASS ABI2 ACO2 ADH5 ADRA2A ADRA2B ADSL AK2 ANGPTL2 APEH APOB ARID5B ASMT B9D2 BCKDK C11orf71 C5 C6orf47 CACYBP CALU CAPRIN1 CCL25 CCND2 CD163
CDC14A CELF3 CGGBP1 CLIP1 CMC2 COLQ COPZ2 CPPED1 CRLF3 DCHS2 DDX4 DNAJB4 DNTTIP2 DPF2 DSG2 EFCAB11 EIF1AX EIF2B3 EIF4B EMC7 ENTREP3 EPAS1 EPB41L1 EPHX2 ERAP1
ESR1 FAH FBXL12 FEZ2 FGF14 FOXF1 GK2 GNS GPR107 GPR137 GRIK1 GZMA HADH HCRT HIGD1B HMOX1 HNF4G HUS1 ICOS ITCH ITPR1 IVNS1ABP JPT2 KCND3 KERA
LAMC3 LSM14A MARS1 NFIB NMT1 NOTCH1 NOX1 NPAS2 NRG1 NRIP3 ODAD2 OGT PCGF2 PGGT1B PLA2G2E PLSCR2 PUS7L RAD50 REG1CP RFX1 RNASEH2A SEC22B SLC29A1 SLC30A10 STX1A
TAX1BP1 TCF7 TLCD3A TRIM13 TRPM3 VAPB WASHC3 ZNF783 ZNF79 ZNHIT2 ZNHIT3 ZNHIT6

Down-regulated or lower (79):
FBLN2, CDK10, FHL1, CALM1, EIF4EBP1, AFM, ADCK2, G6PC2, KIF20A, CPNE6, ACAA1, SLC35F6, CHL1, KLRC3, ACTL7A, ALOX5, EID1, ECEL1, COLGALT2, USP22, EML3, CHEK2, ANGPTL4, AHR, SMNDC1,
CENPC, BRAP, DYNC1LI2, FEV, GABRR2, GTF2E1, BPIFA1, ITPR2, CASQ2, NTRK2, CCL5, ABHD2, XBP1, SLC25A46, PCLAF, ZNF443, GINS3, ZSCAN32, DLK2, CHD8, KAZN, F3, MLN, VCAN, PTK2,
ALDH3B1, TP53BP2, AJAP1, HTR5A, DDX18, OR10J1, EGFR, ARHGAP15, FMO2, CDSN, PLPP1, DCTN5, C6orf62, PPWD1, ARMC9, ASS1, WHRN, CDK17, CDKN1A, CMA1, RMC1, RIPOR1, ATP2B3, MAP4K4, ADRB3,
ARHGEF6, NFX1, ADAM3A, HNF4A
